Organism: Homo sapiens
Source: Enrichr library LINCS L1000 Chem Pert
Set type: genes differentially expressed after treatment with a drug or compound
Resource: https://clue.io/

Up-regulated or higher (60):
- ACSL3 (acyl-CoA synthetase long chain family member 3)
- ATF3 (activating transcription factor 3)
- BAG3 (BAG cochaperone 3)
- CADM1 (cell adhesion molecule 1)
- CHAC1 (ChaC glutathione specific gamma-glutamylcyclotransferase 1)
- COL2A1 (collagen type II alpha 1 chain)
- CRELD2 (CRELD disulfide isomerase 2)
- DDIT3 (DNA damage inducible transcript 3)
- DDIT4 (DNA damage inducible transcript 4)
- DDX17 (DEAD-box helicase 17)
- DIO2 (iodothyronine deiodinase 2)
- DMAC2L (distal membrane arm assembly component 2 like)
- DNAJA1 (DnaJ heat shock protein family (Hsp40) member A1)
- DNAJB1 (DnaJ heat shock protein family (Hsp40) member B1)
- DNAJB2 (DnaJ heat shock protein family (Hsp40) member B2)
- DNAJB4 (DnaJ heat shock protein family (Hsp40) member B4)
- DNAJB9 (DnaJ heat shock protein family (Hsp40) member B9)
- FGG (fibrinogen gamma chain)
- FOXF2 (forkhead box F2)
- H2BC8 (H2B clustered histone 8)
- HERPUD1 (homocysteine inducible ER protein with ubiquitin like domain 1)
- HLA-DQA1 (major histocompatibility complex, class II, DQ alpha 1)
- HLA-DQB1 (major histocompatibility complex, class II, DQ beta 1)
- HMOX1 (heme oxygenase 1)
- HSP90AB1 (heat shock protein 90 alpha family class B member 1)
- HSP90B1 (heat shock protein 90 beta family member 1)
- HSPA1A (heat shock protein family A (Hsp70) member 1A)
- HSPA5 (heat shock protein family A (Hsp70) member 5)
- HSPA6 (heat shock protein family A (Hsp70) member 6)
- HSPA8 (heat shock protein family A (Hsp70) member 8)
- HSPD1 (heat shock protein family D (Hsp60) member 1)
- HSPH1 (heat shock protein family H (Hsp110) member 1)
- IER5 (immediate early response 5)
- INHBE (inhibin subunit beta E)
- ITPR1 (inositol 1,4,5-trisphosphate receptor type 1)
- JCHAIN (joining chain of multimeric IgA and IgM)
- KMO (kynurenine 3-monooxygenase)
- MANF (mesencephalic astrocyte derived neurotrophic factor)
- NEAT1 (nuclear paraspeckle assembly transcript 1)
- NR3C1 (nuclear receptor subfamily 3 group C member 1)
- NUPR1 (nuclear protein 1, transcriptional regulator)
- PDZD2 (PDZ domain containing 2)
- PEX11A (peroxisomal biogenesis factor 11 alpha)
- PLK2 (polo like kinase 2)
- PMAIP1 (phorbol-12-myristate-13-acetate-induced protein 1)
- PPP1R15A (protein phosphatase 1 regulatory subunit 15A)
- PPP1R3C (protein phosphatase 1 regulatory subunit 3C)
- PSPH (phosphoserine phosphatase)
- RAD9A (RAD9 checkpoint clamp component A)
- SFTPA2 (surfactant protein A2)
- SLC6A14 (solute carrier family 6 member 14)
- SLC7A1 (solute carrier family 7 member 1)
- SLC7A11 (solute carrier family 7 member 11)
- SPR (sepiapterin reductase)
- TRIB3 (tribbles pseudokinase 3)
- TSPAN13 (tetraspanin 13)
- USP6NL (USP6 N-terminal like)
- WARS1 (tryptophanyl-tRNA synthetase 1)
- WASF3 (WASP family member 3)
- XBP1 (X-box binding protein 1)

Down-regulated or lower (32):
ALDH1A2, BMP2, BST2, COQ8A, CTSG, CXCL6, CXCL8, FABP4, GOLT1B, HES1, HOXA5, ID4, IER3, IGFBP2, KRT18, LMCD1, NFKBIA, NID1, NTS, PI3, PLPP2, PRDX2, PUF60, SPON1, STAR,
TACSTD2, TFF1, TIPARP, TNC, TNIK, VCAM1, VCAN

Gene list: LJP005 HS578T 3H-geldanamycin-1.11
